Gene list: Demethylase Kdm2B Hematopoietic Malignancies GSE70728 1
Species: Mus musculus
Database: Enrichr library RNAseq Automatic GEO Signatures Mouse
Study: GSE70728
Set type: genes differentially expressed between conditions of a GEO RNA-seq study

Up-regulated or higher (250):
1500011B03Rik, 1700003E16Rik, 9430069I07Rik, Abtb3, Acad10, Ccr10, Acot1, Acss1, Acy1, Adamts1, Adgrd1, Adss1, Agrn, Aldh1b1, Aldh7a1, Angptl4, Ankrd63, Ano8, Ap3s1, Arhgef25, Asb16, Atg12, Atg9b, Atp23, B4galnt4,
B4galt4, B4galt6, Bag2, Bahcc1, Bcat1, Bcor, Bdh1, Bhlha15, Bicdl1, Capza1-ps1, Cavin1, Cbx6, Cd59b, Cdc14b, Cdk14, Cenpv, Cgas, Clec5a, Clstn1, Cltb, Cmtm4, Cmtm8, Cnn3, Cntnap1, Cobll1,
Col4a1, Cox18, Crip1, Cul7, Daglb, Dcbld1, Depdc7, Dhrs13, Dnase2a, Dock3, Dock6, Dock9, Dpf1, Eeig2, Eid2, Eml5, Epop, Erfe, Erp29, Esrp2, Evc2, Fah, Fam181b, Fbp1, Fbxo17,
Fgf11, Fkbp11, Fkbp9, Foxo4, Frat2, Fzd9, Gcat, Gcn1, Gcnt1, Gdpd3, Git2, Gk5, Gkap1, Gls2, Gm10167, Gm13123, Gm14567, Gm6863, Gm8116, Gm8730, Gm9625, Gm9761, Gng7, Gprc5b, Gria3,
Gspt2, Gvin-ps6, Gvin5, Habp4, Hikeshi, Hoxa1, Hoxa5, Hoxa7, Hoxb2, Hoxb3, Hs3st3b1, Hsd17b1, Hsf4, Hspa2, Ifrd2, Igfbp4, Inppl1, Kank2, Kank3, Kdelr3, Kif21a, Klrg2, Krt18, Krtcap2, Lamc1,
Laptm4b, Ldhb, Lgr4, Lhfpl2, Lix1l, Llph, Lman1, Lmnb2, Lmo1, Lonrf3, Lpar2, Lrrn4, Lrig3, Lsm2, Ltbp3, Mansc1, Map4k5, Map7, Matn2, Mcfd2, Mdfi, Mesd, Met, Metrn, Mical2,
Mpzl1, Mrpl48-ps, Mt1, Mt2, Myb, Mybl2, Nefh, Nfix, Nim1k, Nkx2-3, Nlgn2, Nme4, Nnt, Noc4l, Myc, Nol3, Npdc1, Npm3, Nrarp, Nrg2, Nt5dc2, Nup210, P3h1, P3h3, Parp8, Pawr,
Pcdhgc3, Pcgf2, Pdlim1, Pik3ip1, Pak1, Plac8, Plekha7, Plekhh3, Plppr3, Ppfibp2, Ppm1l, Prc1, Prkar2a, Prss16, Prtn3, Psat1, Psph, Ptk7, Ptma, Ptprk, Rab34, Ramp1, Rassf8, Rccd1, Rgcc,
Rhbdf1, Rin1, Rnf144b, Rps13-ps1, S1pr3, Sccpdh, Sdad1, Selenoh, Selenom, Sell, Sh2d5, Sh3pxd2a, Slc25a15, Slc32a1, Slc43a1, Smo, Snrpf, Snx33, Sox12, Sppl2b, Spsb4, Ssh1, Stard10, Syce2, Syde2,
Syne3, Taf4b, Tet1, Thop1, Thra, Tmem102, Trim34b, Trim66, Trim68, Tyms, Tyro3, Uaca, Unc5a, Ung, Usp44, Utp14b, Vegfb, Wwc2, Xxylt1, Xylb, Ydjc, Zcchc3, Zdhhc2, Zfp992

Down-regulated or lower (250):
Sdc3, Fcer1a, Kdm2b, P3h2, Arl4c, Ptprcap, Dnmt3a, Bcl2a1b, Gvin-ps4, Itgb3, Trim30d, Egr2, Mpl, Dnajb4, St6gal1, H2-T23, Adgre1, Gata1, Plscr1, Il4i1, Lgals3bp, Nfkbia, Gvin1, H2-Q7, Akr1c12,
Trim58, Col6a3, Gypa, Lif, Samd14, Ptk2, Tnfaip3, Adora2a, Ltbp1, Irs2, Zfp429, Clstn3, Ctla2b, Ly6g6f, Rps13, Actb, Slc2a3, Tcf7, Src, Ctla2a, Bmp2, Gp1bb, Tmbim4, Slco2b1, Smim1,
Smim3, Rab27b, Lrp1, Engase, Ripor3, Trim12a, Alox12, Arhgef12, Anxa11, Relb, Gadd45g, Aldh1a1, Vwf, Ppbp, Lpcat2, Igf2r, Fyb1, Irag1, Ubash3b, Arpp21, Il1b, Rps15a, Capza1, Rgs18, Clca1,
Itgam, Il1a, Gstt1, Myo1e, Rasal1, Rnf150, Oas3, Sema6d, Tubb3, Dok2, Tjp1, Zfp950, Cavin2, Trim34a, Nxpe5, Mink1, Tsc22d1, Alg8, P2rx7, Arhgap6, Tfr2, Gpnmb, Tbxa2r, Itsn1, Hemgn,
Cd226, Gpr146, Col18a1, Robo3, Grb10, Enah, Ache, Nol4l, Rbpms2, Acod1, Tmem158, Oas1a, Parvb, Sh3bgrl2, Ca2, Mfge8, Aldh1l1, Zmynd15, Csf2rb2, Myom1, Oasl2, Optn, Gzmb, Trim5, Cma1,
Clec14a, Prkca, Rsu1, Tpm4, Vcl, Cd9, Zfhx3, Col4a5, Tph1, Prkcq, Tns1, Gfi1b, Agpat3, Aqp1, Slc18a2, Pcyt1b, Capn5, Mmrn1, Fgf3, Adam23, Mtss2, Gm16464, Xylt1, Anpep, F2rl2,
Plek, Slc15a3, Rsad2, Ptprj, Hjv, Sla2, Rasgef1b, Slc6a4, Pf4, Slc39a4, H2-Q6, Mylk3, Hbb-bt, Avil, Mylk, Myo6, Gvin4, F2rl3, Itga6, Adcy5, Neb, Cxcr1, Zfpm1, Ccr7, Dnah7a,
Stc2, St3gal1, Serpinb2, Adgrl1, Jak2, Inpp4b, Rps13-ps2, Mmp13, Kdr, Lrrc32, Itga2b, Nrgn, Mycn, Trpc6, Myct1, Gp1ba, Lat, Nlrc3, Siglecg, Gp5, Cmklr1, Tmem40, Igtp, C5ar1, Wsb2,
Gcsam, Treml1, Cd74, Dapp1, Mmp12, Plbd1, Clec1b, Casp12, Gvin3, Slc6a12, Pls1, Tspan9, F13a1, Trib2, Pbx1, Gp9, Plpp3, Angpt1, Gfra2, Samd9l, Mrpl48, Timp3, Mfsd2b, Ormdl3, Anxa2r1,
Fpr1, Mfap3l, Pde3a, Wdfy1, Slc14a1, Plxdc2, Slamf1, Sbf2, Afdn, Pla2g7, Mmp14, P2rx4, Kalrn, Cd36, Rab37, Il9r, Hacd4, Zbp1, Rgl1, Thbs1, Lgalsl, H2-Aa, Rplp0, Akr1c13, Clu
